Gene list: CPC015 HT29 6H-ezetimibe-10.0
Species: Homo sapiens
Database: Enrichr library LINCS L1000 Chem Pert
Set type: genes differentially expressed after treatment with a drug or compound
Resource: https://clue.io/

Up-regulated or higher (53):
EDA DSG2 ATF4 JUN EIF4B AAK1 TCF12 PTPRJ DHX38 ADAM10 ZWINT IL22RA1 GJD2 CACYBP CD40 ABR CNOT3 RNF34 ATP6V0E1 DDX18 ASRGL1 HBB NAXD IL6ST BATF
DNTTIP2 CLCN7 INVS PVR CNOT8 CLPX GPC1 EPN2 ARHGAP28 FZD1 DLGAP4 C5 ADA NOTCH1 CA12 ADH5 EP400 CYP2J2 B9D2 MNAT1 ABL1 GRK4 IFI44L DNAH3 CBFA2T2
NR2E3 CASP10 CYP2R1

Down-regulated or lower (18):
- ARHGAP28 (Rho GTPase activating protein 28)
- MTCL1 (microtubule crosslinking factor 1)
- DKC1 (dyskerin pseudouridine synthase 1)
- AZGP1 (alpha-2-glycoprotein 1, zinc-binding)
- DNPH1 (2'-deoxynucleoside 5'-phosphate N-hydrolase 1)
- KHDRBS3 (KH RNA binding domain containing, signal transduction associated 3)
- EGFR (epidermal growth factor receptor)
- CCDC15 (coiled-coil domain containing 15)
- CACYBP (calcyclin binding protein)
- REEP4 (receptor accessory protein 4)
- KAT7 (lysine acetyltransferase 7)
- HTR3A (5-hydroxytryptamine receptor 3A)
- BICD2 (BICD cargo adaptor 2)
- DPY19L2P2 (DPY19L2 pseudogene 2)
- CACNA1I (calcium voltage-gated channel subunit alpha1 I)
- PRY (PTPN13 like Y-linked)
- AGL (amylo-alpha-1,6-glucosidase and 4-alpha-glucanotransferase)
- NTRK2 (neurotrophic receptor tyrosine kinase 2)
